Organism: Homo sapiens
Source: Enrichr library LINCS L1000 Chem Pert
Set type: genes differentially expressed after treatment with a drug or compound
Resource: https://clue.io/

Up-regulated or higher (70):
ABCA5 ABCA6 ACOX3 ACTG1 ADCY3 ADM AFM AKAP13 AKT3 ALDH4A1 AMHR2 ARHGEF17 ARID1A ASCL1 ASCL3 ATF2 B3GAT1 BCAT2 BHLHE40 BMP7 C6orf120 CACNA1G CALM1 CAPN10 CASP10
CASP6 CAV2 CAV3 CCDC85B CCNA2 CCR9 CD209 CD33 CNTN5 COMMD4 CRYZ CUL5 CXCR4 DCAF6 DPT DR1 EHMT1 EPRS1 EXT2 FAM182B FDFT1 FUBP1 GBX2 GCAT GPATCH8
GPER1 HERC5 IKZF4 IL15 ILK INTS3 KCTD5 MISP NIPSNAP1 NOL3 NPR2 PACSIN3 RAC2 RASGRF1 RHPN1-AS1 SLC25A46 STK10 SYK TATDN2 USP14

Down-regulated or lower (174):
MVB12B ALAD PMP22 TIMM17B CDC16 UBE2A DBN1 LSR GRK3 MYL9 FRS3 COX5B MTNR1B AMD1 ASNS DYNC1H1 ENOPH1 NENF ANKRD12 CCT5 ANGPTL2 CDKL5 DEGS1 DUSP3 H2AC8
TENT5A ANXA3 LAGE3 ALOX12B ADSS2 AMBRA1 CILP CREBL2 AP4S1 WASHC3 H2AC6 CETP ACTA1 SNCA BICC1 EPS8 ASTN1 CNIH1 GUCY1A2 CEP104 ADRA1A CPA2 ADCY1 AMH ARSB
GABRG2 BTN3A1 NRG1 GAS7 EPB41L1 ARL1 ANKRD36BP2 CYP2D6 SACK1E NPBWR2 COL5A1 AGGF1 AKAP8L ZNF862 GNA11 SESN1 DAXX DLX4 CES3 KXD1 HNRNPC ZNF839 GTF2A1 FUBP1 C2CD2
GNAS ANKHD1 CIAO3 EED ATP2C1 COX7C HPCA CDKL3 GPER1 BAD APP GNB3 HROB CHEK1 STX1A DCAKD GUCA2B TOR1A BSPRY QTGAL STAT5B ANKRA2 NALF2 DDOST TGFBR2
GARNL3 PPP1R13B ALOX12 ANXA5 GPX7 AAK1 SMC4 BCL6 CDH18 GNAQ ADGRE3 MSX1 HAL FERMT2 ASB1 CD86 GFI1B IL1B ACOT13 ZC2HC1C APAF1 PLXNA1 BCAT1 PAFAH1B3 TSPAN4
FRAT1 TANC2 RPL18 BCL2 AQP1 ADAM5 CD7 ARMC8 INPP1 CHST3 ADRB2 SIKE1 BTD RREB1 GPATCH3 FRAT2 GRIA3 PTPRC FOLH1 NUSAP1 IKBKE JMJD6 FGFR2 GK CD84
FGFR1 TRAM2 ARHGDIB ARFGEF2 PSME2 CD47 RARB KIF14 ACTB ZMIZ1 GMIP FXYD3 GDF2 CLDN9 ARHGAP26 TFDP1 DNTTIP2 ARAP3 ANKLE2 CENPA SSTR3 TALDO1 EIF4EBP1 APPBP2

Gene list: CPC011 A549 24H-wortmannin-10.0
